Set: nordihydroguaiaretic acid-415
Species: Homo sapiens
Database: Harmonizome dataset CMAP Signatures of Differentially Expressed Genes for Small Molecules
Set type: small molecule perturbation
Association: gene-small molecule associations by differential expression of gene following small molecule perturbation
Measurement: gene expression by microarray

Increased expression (99):
- CASR (calcium sensing receptor)
- BAZ2A (bromodomain adjacent to zinc finger domain 2A)
- APBA2 (amyloid beta precursor protein binding family A member 2)
- TBL1X (transducin beta like 1 X-linked)
- ME2 (malic enzyme 2)
- VARS1 (valyl-tRNA synthetase 1)
- PSME4 (proteasome activator subunit 4)
- HDGFL3 (HDGF like 3)
- EML4 (EMAP like 4)
- PPP2R2B (protein phosphatase 2 regulatory subunit Bbeta)
- SENP3 (SUMO specific peptidase 3)
- IGF1 (insulin like growth factor 1)
- SLC30A1 (solute carrier family 30 member 1)
- SLC7A2 (solute carrier family 7 member 2)
- KDR (kinase insert domain receptor)
- LMTK2 (lemur tail kinase 2)
- ESR1 (estrogen receptor 1)
- H2AC13 (H2A clustered histone 13)
- TMOD3 (tropomodulin 3)
- SPINK5 (serine peptidase inhibitor Kazal type 5)
- ARHGEF26 (Rho guanine nucleotide exchange factor 26)
- UBOX5 (U-box domain containing 5)
- DIO2 (iodothyronine deiodinase 2)
- ABHD17B (abhydrolase domain containing 17B, depalmitoylase)
- FNDC3A (fibronectin type III domain containing 3A)
- CACNG4 (calcium voltage-gated channel auxiliary subunit gamma 4)
- IL11 (interleukin 11)
- ALDH1L1 (aldehyde dehydrogenase 1 family member L1)
- PTBP3 (polypyrimidine tract binding protein 3)
- SCAMP1 (secretory carrier membrane protein 1)
- SLC39A9 (solute carrier family 39 member 9)
- MYBL1 (MYB proto-oncogene like 1)
- A4GNT (alpha-1,4-N-acetylglucosaminyltransferase)
- FH (fumarate hydratase)
- NXT2 (nuclear transport factor 2 like export factor 2)
- CDH1 (cadherin 1)
- STK4 (serine/threonine kinase 4)
- PTGDS (prostaglandin D2 synthase)
- DHX9 (DExH-box helicase 9)
- SH2D1A (SH2 domain containing 1A)
- TMX1 (thioredoxin related transmembrane protein 1)
- RBL2 (RB transcriptional corepressor like 2)
- NFAT5 (nuclear factor of activated T cells 5)
- ALDOB (aldolase, fructose-bisphosphate B)
- RET (ret proto-oncogene)
- BLTP1 (bridge-like lipid transfer protein family member 1)
- NOTCH3 (notch receptor 3)
- ALDH4A1 (aldehyde dehydrogenase 4 family member A1)
- GART (phosphoribosylglycinamide formyltransferase, phosphoribosylglycinamide synthetase, phosphoribosylaminoimidazole synthetase)
- AK1 (adenylate kinase 1)
- SPON2 (spondin 2)
- USO1 (USO1 vesicle transport factor)
- EEA1 (early endosome antigen 1)
- KDM4B (lysine demethylase 4B)
- HAAO (3-hydroxyanthranilate 3,4-dioxygenase)
- ESRRA (estrogen related receptor alpha)
- SH3GL3 (SH3 domain containing GRB2 like 3, endophilin A3)
- NAB2 (NGFI-A binding protein 2)
- PGR (progesterone receptor)
- SEC23IP (SEC23 interacting protein)
- NF1 (neurofibromin 1)
- CPD (carboxypeptidase D)
- MTUS1 (microtubule associated scaffold protein 1)
- MOGAT2 (monoacylglycerol O-acyltransferase 2)
- ZZEF1 (zinc finger ZZ-type and EF-hand domain containing 1)
- NDRG2 (NDRG family member 2)
- GCKR (glucokinase regulator)
- HUS1 (HUS1 checkpoint clamp component)
- INPP4A (inositol polyphosphate-4-phosphatase type I A)
- SERPINB8 (serpin family B member 8)
- MTMR3 (myotubularin related protein 3)
- PCSK7 (proprotein convertase subtilisin/kexin type 7)
- GPX2 (glutathione peroxidase 2)
- ZFR (zinc finger RNA binding protein)
- TMF1 (TATA element modulatory factor 1)
- UBE2W (ubiquitin conjugating enzyme E2 W)
- MGA (MAX dimerization protein MGA)
- WDR13 (WD repeat domain 13)
- PACC1 (proton activated chloride channel 1)
- CUEDC1 (CUE domain containing 1)
- GFOD2 (Gfo/Idh/MocA-like oxidoreductase domain containing 2)
- CHKB (choline kinase beta)
- H2AZ2 (H2A.Z variant histone 2)
- PIP5K1A (phosphatidylinositol-4-phosphate 5-kinase type 1 alpha)
- HTATSF1 (HIV-1 Tat specific factor 1)
- SUGP2 (SURP and G-patch domain containing 2)
- STRN (striatin)
- OR7E156P (olfactory receptor family 7 subfamily E member 156 pseudogene)
- OCA2 (OCA2 melanosomal transmembrane protein)
- SKP2 (S-phase kinase associated protein 2)
- ELF2 (E74 like ETS transcription factor 2)
- FAM76A (family with sequence similarity 76 member A)
- CAV3 (caveolin 3)
- SQSTM1 (sequestosome 1)
- KRT6B (keratin 6B)
- PDLIM5 (PDZ and LIM domain 5)
- CREB1 (cAMP responsive element binding protein 1)
- ATP13A3 (ATPase 13A3)
- AREG (amphiregulin)

Decreased expression (97):
- ACAD10 (acyl-CoA dehydrogenase family member 10)
- ACVR2B (activin A receptor type 2B)
- ADM2 (adrenomedullin 2)
- ADRA2C (adrenoceptor alpha 2C)
- ALDH1A3 (aldehyde dehydrogenase 1 family member A3)
- AP1G2 (adaptor related protein complex 1 subunit gamma 2)
- APOBEC2 (apolipoprotein B mRNA editing enzyme catalytic subunit 2)
- APOBEC3C (apolipoprotein B mRNA editing enzyme catalytic subunit 3C)
- ARSA (arylsulfatase A)
- ASCL3 (achaete-scute family bHLH transcription factor 3)
- ATP13A2 (ATPase cation transporting 13A2)
- ATP8B2 (ATPase phospholipid transporting 8B2)
- B3GNT4 (UDP-GlcNAc:betaGal beta-1,3-N-acetylglucosaminyltransferase 4)
- BAGE (B melanoma antigen)
- BIK (BCL2 interacting killer)
- C4BPA (complement component 4 binding protein alpha)
- CA14 (carbonic anhydrase 14)
- CBX8 (chromobox 8)
- CCL17 (C-C motif chemokine ligand 17)
- CD68 (CD68 molecule)
- CDK5 (cyclin dependent kinase 5)
- CLIP3 (CAP-Gly domain containing linker protein 3)
- CLPS (colipase)
- CNKSR1 (connector enhancer of kinase suppressor of Ras 1)
- CORO2A (coronin 2A)
- CROT (carnitine O-octanoyltransferase)
- CRY2 (cryptochrome circadian regulator 2)
- CRYBB2P1 (crystallin beta B2 pseudogene 1)
- DGAT1 (diacylglycerol O-acyltransferase 1)
- DYSF (dysferlin)
- EDEM2 (ER degradation enhancing alpha-mannosidase like protein 2)
- EFNA1 (ephrin A1)
- EVPL (envoplakin)
- FAM110D (family with sequence similarity 110 member D)
- FANCE (FA complementation group E)
- FLRT1 (fibronectin leucine rich transmembrane protein 1)
- FMO2 (flavin containing dimethylaniline monoxygenase 2)
- GAB2 (GRB2 associated binding protein 2)
- GALR3 (galanin receptor 3)
- GNRH2 (gonadotropin releasing hormone 2)
- GREB1L (GREB1 like retinoic acid receptor coactivator)
- GRIP2 (glutamate receptor interacting protein 2)
- HSD17B3 (hydroxysteroid 17-beta dehydrogenase 3)
- IFIT2 (interferon induced protein with tetratricopeptide repeats 2)
- IFIT3 (interferon induced protein with tetratricopeptide repeats 3)
- IGF2BP2 (insulin like growth factor 2 mRNA binding protein 2)
- IGFBP6 (insulin like growth factor binding protein 6)
- IL36RN (interleukin 36 receptor antagonist)
- IL7R (interleukin 7 receptor)
- ILK (integrin linked kinase)
- ITPKB (inositol-trisphosphate 3-kinase B)
- KIR2DL3 (killer cell immunoglobulin like receptor, two Ig domains and long cytoplasmic tail 3)
- KLF15 (KLF transcription factor 15)
- LHPP (phospholysine phosphohistidine inorganic pyrophosphate phosphatase)
- LIAS (lipoic acid synthetase)
- LOC390998
- LOC440895 (two pore channel 3 pseudogene)
- LRP5L (LDL receptor related protein 5 like (pseudogene))
- LRRC61 (leucine rich repeat containing 61)
- LY6G6C (lymphocyte antigen 6 family member G6C)
- MACROH2A2 (macroH2A.2 histone)
- MOB3B (MOB kinase activator 3B)
- MTERF4 (mitochondrial transcription termination factor 4)
- MTG1 (mitochondrial ribosome associated GTPase 1)
- MYOC (myocilin)
- NRGN (neurogranin)
- OGFRL1 (opioid growth factor receptor like 1)
- OMG (oligodendrocyte myelin glycoprotein)
- PAIP2B (poly(A) binding protein interacting protein 2B)
- PCDH12 (protocadherin 12)
- PCOTH (prostate and testis expressed opposite C1QTNF9B and MIPEP)
- PRRG3 (proline rich and Gla domain 3)
- PSAT1 (phosphoserine aminotransferase 1)
- PSCA (prostate stem cell antigen)
- PTK6 (protein tyrosine kinase 6)
- RHOH (ras homolog family member H)
- RNF43 (ring finger protein 43)
- RORC (RAR related orphan receptor C)
- RPL23AP32 (ribosomal protein L23a pseudogene 32)
- RPUSD2 (RNA pseudouridine synthase domain containing 2)
- RTL10 (retrotransposon Gag like 10)
- SCARA3 (scavenger receptor class A member 3)
- SCML1 (Scm polycomb group protein like 1)
- SERPINF1 (serpin family F member 1)
- SIDT1 (SID1 transmembrane family member 1)
- SLC4A2 (solute carrier family 4 member 2)
- SNAPC2 (small nuclear RNA activating complex polypeptide 2)
- SPAG11A (sperm associated antigen 11A)
- SULT1B1 (sulfotransferase family 1B member 1)
- SUSD4 (sushi domain containing 4)
- SYT13 (synaptotagmin 13)
- TM7SF3 (transmembrane 7 superfamily member 3)
- TSPAN15 (tetraspanin 15)
- USP20 (ubiquitin specific peptidase 20)
- VPS39 (VPS39 subunit of HOPS complex)
- YJU2 (YJU2 splicing factor homolog)
- ZC4H2 (zinc finger C4H2-type containing)
